Organism: Homo sapiens
Source: Harmonizome dataset Carcinogenome Chemical Perturbation Carcinogenicity Signatures
Set type: small molecule perturbation
Association: gene-small molecule perturbation associations by differential expression of gene following small molecule perturbation
Measurement: gene expression by L1000 assay

Increased expression (15):
KLHL21, PTGS2, POLE2, CLNS1A, KIF20A, CCNA1, TNFRSF10C, ALG8, WIF1, AAMDC, CXCR2, PKN1, CEP63, CBR1, IGHMBP2

Decreased expression (10):
- FASTKD5 (FASTK mitochondrial RNA regulator 5)
- SLC35F2 (solute carrier family 35 member F2)
- DNAJA3 (DnaJ heat shock protein family (Hsp40) member A3)
- HS2ST1 (heparan sulfate 2-O-sulfotransferase 1)
- EIF5 (eukaryotic translation initiation factor 5)
- TIMM17B (translocase of inner mitochondrial membrane 17B)
- SMG8 (SMG8 nonsense mediated mRNA decay factor)
- THAP11 (THAP domain containing 11)
- MAD2L1BP (MAD2L1 binding protein)
- TRIB3 (tribbles pseudokinase 3)

Gene list: CRCGN017_MCF10A.WT.HP_24H:J21
4-acetylaminobiphenyl 11.17 um perturbation at 24 h in MCF10A.WT.HP (Carcinogenome)
